Organism: Homo sapiens
Source: Enrichr library LINCS L1000 Chem Pert
Set type: genes differentially expressed after treatment with a drug or compound
Resource: https://clue.io/

Up-regulated or higher (31):
ERP29, BST2, SLC7A11, CLIC4, PSAT1, BNIP3L, CXCL3, ASNS, TRAPPC6A, CXCL5, TRA2A, NTS, CFB, WIF1, NEAT1, TSC22D3, LOC220594, DDIT4, DAPK1, CLU, MFAP3L, DEPTOR, PLAAT3, SCD, NR2F6,
AARS1, MUC1, HMOX1, CBLB, EMX2, PPFIBP1

Down-regulated or lower (31):
AREG, KRT6B, FCER1A, IGL, NT5E, GPRC5A, TGFBI, IGKC, IER3, PHLDA1, IGHM, HSPA8, F3, CAMK2N1, IRS2, EGR1, IGLJ3, SPRR1B, FABP7, IFI27, FOSL1, KRT6A, IGLV2-23, PFKM, IGKV1-5,
RRM2, CTNNAL1, IGHD, RNASE1, ANXA3, STK17A

Set: LJP005 BT20 24H-neratinib-1.11
